Levobupivacaine (hydrochloride)_NCI-H460
Homo sapiens, Harmonizome dataset Tahoe Therapeutics Tahoe 100M Perturbation Atlas

Levobupivacaine (hydrochloride) perturbation in NCI-H460 cell line (Tahoe Therapeutics)

Set type: drug perturbation
Association: gene-drug perturbation associations by differential expression of gene following drug perturbation
Measurement: gene expression by RNA-seq

Increased expression (100):
HSP90AA1 TPT1 PDLIM5 EEF2 CD109 TXNRD1 KYNU EZR HNRNPA2B1 TPM3 NPM1 ATP2B1 ABL2 EEF1A1 NUP58 CRIM1 GBE1 MCL1 HSPA8 WDR43 HNRNPA1 GPRC5A RPLP0 RPL3 HSP90AB1
CAMTA1 MDM2 ADARB2 HSPD1 HNRNPU HNRNPC WAC DNAJC5 ZFC3H1 RPL36A SFPQ EIF3A GLS2 NT5C2 MATR3 TNIP1 CTNNA1 POLR2A COL5A2 FLNA ASPM RPLP1 SMG1 RBM39 ANKRD11
PRRC2B FUS MCTP1 ZSWIM6 RPS21 TNPO1 EXT1 PCBP2 ANXA5 HNRNPM SET PSME4 PUM2 CHD1 DENND4A CUL3 EIF4B ANLN ARIH1 YBX1 PABPC1 HSPA9 GOLGA4 LRRFIP1 CBX3
LOC112694756 RPS4X RPS24 TAF1D KLC1 CENPF TSC22D2 DHX9 ATP13A3 BASP1 YWHAG NEK7 CCT7 FAM168B PHIP IPO7 PSMD14 RUNX1 RPL26 ZEB2 DTNA RTN4 RAB3GAP1 NCOR2 ECT2

Decreased expression (100):
FN1, GAPDH, PDE4D, IGFBP3, HSP90B1, EFNA5, PDE3A, PSD3, MAML3, ZC3HAV1, ADAMTS6, PLCB1, MT2A, TMSB10, SPOCK1, SMYD3, PBX1, CDH11, PDE7B, HSPA5, PGK1, AUTS2, CANX, LIMCH1, FTL,
IFIT2, DOCK4, SCD, WSB1, CSGALNACT1, RBMS3, STC1, DGKD, PTMA, PLEKHA5, NAMPT, PTPRD, NHS, NCKAP5, NCOA7, PYGL, NALF1, SEMA3A, RGS2, ADGRB3, LDHA, RPS3, NPAS2, EPHA4, ANTXR1,
NCAM2, SERPINE2, PTGR1, RTN1, CTNND2, DDIT4, CD55, SLC44A1, MYOF, PCBP3, PTPRM, DST, PDGFA, B2M, RAI1, HDAC8, CDC42BPA, DPYD, FNDC3A, CACNA2D3, SLC2A13, TBC1D19, BCAS3, CHL1, DDX60,
ZMYND8, RACK1, S100A6, LAMC1, ESM1, EHBP1, PDE1C, PAPPA2, MAML2, PDIA3, SLC2A3, ARHGEF28, TFPI2, CCDC6, SRPK2, ENO1, FNDC3B, PDE4B, SSBP2, RPL18, SLC38A2, NBEAL1, AGAP1, SORBS2, PRKN
